# Methyl aminolevulinate (hydrochloride)_HOP62

Organism: Homo sapiens
Source: Harmonizome dataset Tahoe Therapeutics Tahoe 100M Perturbation Atlas
Set type: drug perturbation
Association: gene-drug perturbation associations by differential expression of gene following drug perturbation
Measurement: gene expression by RNA-seq

Methyl aminolevulinate (hydrochloride) perturbation in HOP62 cell line (Tahoe Therapeutics)

Increased expression (100):
- FN1 (fibronectin 1)
- TRIO (trio Rho guanine nucleotide exchange factor)
- KCNMA1 (potassium calcium-activated channel subfamily M alpha 1)
- COL5A1 (collagen type V alpha 1 chain)
- ERRFI1 (ERBB receptor feedback inhibitor 1)
- VEGFA (vascular endothelial growth factor A)
- HMGA2 (high mobility group AT-hook 2)
- EXT1 (exostosin glycosyltransferase 1)
- MYH9 (myosin heavy chain 9)
- COL6A3 (collagen type VI alpha 3 chain)
- CXCL8 (C-X-C motif chemokine ligand 8)
- FNDC3B (fibronectin type III domain containing 3B)
- COL6A1 (collagen type VI alpha 1 chain)
- CDH13 (cadherin 13)
- NAV1 (neuron navigator 1)
- PTK2 (protein tyrosine kinase 2)
- BHLHE40 (basic helix-loop-helix family member e40)
- ANKRD11 (ankyrin repeat domain 11)
- ITGB1 (integrin subunit beta 1)
- PLEC (plectin)
- ELL2 (elongation factor for RNA polymerase II 2)
- HIVEP2 (HIVEP zinc finger 2)
- AGAP1 (ArfGAP with GTPase domain, ankyrin repeat and PH domain 1)
- FAM13A (family with sequence similarity 13 member A)
- ABL2 (ABL proto-oncogene 2, non-receptor tyrosine kinase)
- UBR5 (ubiquitin protein ligase E3 component n-recognin 5)
- COL6A2 (collagen type VI alpha 2 chain)
- MYO10 (myosin X)
- PTPRM (protein tyrosine phosphatase receptor type M)
- TNS1 (tensin 1)
- IGF1R (insulin like growth factor 1 receptor)
- CD44 (CD44 molecule (IN blood group))
- VMP1 (vacuole membrane protein 1)
- DTNA (dystrobrevin alpha)
- COL7A1 (collagen type VII alpha 1 chain)
- SAMD4A (sterile alpha motif domain containing 4A)
- P4HA2 (prolyl 4-hydroxylase subunit alpha 2)
- HPCAL1 (hippocalcin like 1)
- SMAD3 (SMAD family member 3)
- SIPA1L3 (signal induced proliferation associated 1 like 3)
- RAI14 (retinoic acid induced 14)
- GRB10 (growth factor receptor bound protein 10)
- CRIM1 (cysteine rich transmembrane BMP regulator 1)
- LAMB3 (laminin subunit beta 3)
- LOXL2 (lysyl oxidase like 2)
- VCL (vinculin)
- MAML3 (mastermind like transcriptional coactivator 3)
- SPOCK1 (SPARC (osteonectin), cwcv and kazal like domains proteoglycan 1)
- IQGAP1 (IQ motif containing GTPase activating protein 1)
- ZFAND3 (zinc finger AN1-type containing 3)
- CANX (calnexin)
- DCBLD2 (discoidin, CUB and LCCL domain containing 2)
- CLMP (CXADR like cell adhesion molecule)
- HNRNPU (heterogeneous nuclear ribonucleoprotein U)
- NPM1 (nucleophosmin 1)
- HELZ (helicase with zinc finger)
- IGF2BP2 (insulin like growth factor 2 mRNA binding protein 2)
- MACF1 (microtubule actin crosslinking factor 1)
- AHNAK (AHNAK nucleoprotein)
- EEF1A1 (eukaryotic translation elongation factor 1 alpha 1)
- KDM3A (lysine demethylase 3A)
- KHDRBS3 (KH RNA binding domain containing, signal transduction associated 3)
- SEPTIN9 (septin 9)
- ITGA3 (integrin subunit alpha 3)
- RERE (arginine-glutamic acid dipeptide repeats)
- SIPA1L1 (signal induced proliferation associated 1 like 1)
- JARID2 (jumonji and AT-rich interaction domain containing 2)
- FLNA (filamin A)
- ATP13A3 (ATPase 13A3)
- SETD5 (SET domain containing 5)
- ANXA2 (annexin A2)
- RUNX1 (RUNX family transcription factor 1)
- EEF2 (eukaryotic translation elongation factor 2)
- RASA3 (RAS p21 protein activator 3)
- DST (dystonin)
- AFF3 (ALF transcription elongation factor 3)
- APP (amyloid beta precursor protein)
- LAMC1 (laminin subunit gamma 1)
- COPA (coat protein complex I subunit alpha)
- MICAL2 (microtubule associated monooxygenase, calponin and LIM domain containing 2)
- ZMIZ1 (zinc finger MIZ-type containing 1)
- ZBTB38 (zinc finger and BTB domain containing 38)
- PALM2AKAP2 (PALM2 and AKAP2 fusion)
- LHFPL2 (LHFPL tetraspan subfamily member 2)
- ACTN1 (actinin alpha 1)
- AKAP12 (A-kinase anchoring protein 12)
- NAV2 (neuron navigator 2)
- PDLIM5 (PDZ and LIM domain 5)
- PPARD (peroxisome proliferator activated receptor delta)
- SPTBN1 (spectrin beta, non-erythrocytic 1)
- FMN1 (formin 1)
- PPFIBP1 (PPFIB scaffold protein 1)
- DIP2C (DIP2 acetate--CoA ligase C (putative))
- SHB (SH2 domain containing adaptor protein B)
- MPRIP (myosin phosphatase Rho interacting protein)
- MLPH (melanophilin)
- ITPR1 (inositol 1,4,5-trisphosphate receptor type 1)
- ARHGAP22 (Rho GTPase activating protein 22)
- UBR4 (ubiquitin protein ligase E3 component n-recognin 4)
- LPP (LIM domain containing preferred translocation partner in lipoma)

Decreased expression (100):
GAPDH VIM MT2A TMSB10 PTMA FTL CALM1 TOP2A HSP90AA1 SPARC NUCKS1 TIMP1 MT1X HSP90B1 EGR1 PLAUR UACA RPLP1 RPS19 PABPC1 RPL35A PHLDA1 LGALS1 CCND1 S100A6
CENPF LDHA RPLP0 SYAP1 RPL23 DUSP6 RPS6 MAP1B HSP90AB1 PFN1 S100A10 GNAS TPT1 MARCKS RPLP2 PDIA3 NDRG1 VDAC1 UQCRB RPS8 RPL19 TXNIP SMC4 CYB5R3 ERO1A
FOSB GPRC5A ENPP1 FOSL1 RPS24 MYL12B RPL9 RPL34 RPL32 HSPD1 RPS16 ARL6IP1 RPL31 BHLHE41 KIF18B CCNI RPS21 RPS14 ACTG1 HILPDA RPL12 S100A9 ASPM HMGA1 RPS13
CAV1 RPL27A TXNRD1 HSPA5 SLC25A5 EIF1 RPL8 CDCP1 H3-3B WDPCP SGO2 RTN4 CLEC1B CKAP2 IRF2BP2 TPI1 RPS11 ID1 RPS27 RPL7 IER3 DCAF7 KPNB1 SH3BGRL3 PCBP2
